Gene list: CPC006 SNGM 6H-16-hydroxytriptolide-0.08
Species: Homo sapiens
Database: Enrichr library LINCS L1000 Chem Pert
Set type: genes differentially expressed after treatment with a drug or compound
Resource: https://clue.io/

Up-regulated or higher (95):
ADAM18, ADAMTS8, ADRA1A, AGRN, ALG12, ANKRD12, APEH, APOA1, APOBEC3A, APOC1, ASAP2, BBIP1, BDH2, BIRC3, BTF3P11, C2CD2L, CACNA1C, CALY, CAMK2B, CCDC92, CCNC, CCND2, CD163, CD81, CD93,
CDK5R1, CEND1, CHML, CHMP1A, CNOT8, CPNE6, CPSF7, CRIM1, CTRB2, CXCR3, CYP1A2, CYP2E1, DPYSL4, E2F1, EID1, EPS15, F3, GINS3, GNB1L, GOLGB1, GRIP2, GRM8, HAB1, HAX1, HBB,
HNRNPA3, HSBP1, IFI44L, IFT74, IGFALS, IL16, IL27RA, JUN, KATNA1, LDB1, LHCGR, LILRB3, LOC100287387, MAGI2, MAP2K2, MAP2K6, MFNG, MPP3, MTMR7, NCR3, NOP14-AS1, NOS2, NR0B1, NR0B2, NR3C1,
NR3C2, NUBP2, OAZ2, OLFML2B, PDE4DIP, PHC1, PPIB, PPID, PPP2R5D, PSMB5, PTMA, PTPRJ, SHTN1, SKP1, SRCAP, TAF1A, TCF12, TGM3, TM9SF1, UBR7

Down-regulated or lower (128):
ARHGAP35, JPT2, DAP, HDAC6, CACNG4, SPINK2, RPL18, RNASEH2A, CA4, MNAT1, ADH5, BSPRY, SPN, SRC, HEBP1, SRPK3, ATOX1, ZNF10, IPO13, SLC38A7, GET1, C12orf43, DLG1, GAL, SSTR3,
ERC2, AMDHD2, HLA-C, HHEX, CUL9, RAB3GAP1, PLP1, SOD2, TMEM97, PEX1, NUDT7, EML3, LSM14A, FLJ42627, PLS3, RFPL2, FKBP4, NRIP3, SNAPC3, PLXNA1, SQLE, CAPRIN1, DTNB, CALU, CD28,
DDX17, GRIK1, PLSCR4, HAVCR1, FBXL6, TCERG1, TP53BP1, ALDH7A1, SLC30A10, FAIM, MBOAT7, AKAP13, CTF1, C5, SLC3A2, DPYSL4, NUS1P3, NOSIP, CACNG5, SLC25A13, ANGPTL2, G6PC2, COL8A1, PTK2B, ARID5B,
SMNDC1, SIKE1, ADAMTS2, UGCG, ALDH18A1, SLC22A1, CYTH1, ARL2BP, DHRS2, SRGN, PODXL, EIF4A1, SPPL2B, DPYSL3, DNAH6, IGHM, LOC92249, DNAJC4, SLC38A6, CCL18, ZNF586, CALM1, ENTREP3, RIMS2, SLC29A1,
DDX4, GOLGA2, BAHCC1, CASP3, SPAG7, COPZ2, RFX1, JADE2, PLSCR2, MARS1, ADAM11, CEP131, DOK4, PLXDC1, SH3BP5, HNF4A, EPHX2, BCAT2, PSMC6, POLR3F, DNAH9, CCR9, H4C4, PPP1R14B, RPL31,
CARMIL1, RECK, EIF1AX
